CCDC50
Homo sapiens, Harmonizome dataset LINCS L1000 CMAP CRISPR Knockout Consensus Signatures

coiled-coil domain containing 50. This gene encodes a soluble, cytoplasmic, tyrosine-phosphorylated protein with multiple ubiquitin-interacting domains. Mutations in this gene cause nonsyndromic, postlingual, progressive sensorineural DFNA44 hearing loss. In mouse, the protein is expressed in the inner ear during development and postnatal maturation and associates with microtubule-based structures. This protein may also function as a negative regulator of NF-kB signaling and as an effector of epidermal growth factor (EGF)-mediated cell signaling. Alternative splicing results in multiple transcript variants encoding distinct isoforms. [provided by RefSeq, Oct 2008] (NCBI Entrez Gene Database, 152137)

Link: https://ncbi.nlm.nih.gov/gene/152137
Set type: gene perturbation
Association: gene-gene associations by differential expression of gene A following perturbation of gene B
Measurement: gene expression by L1000 assay

Increased expression (250):
LTF, DNAJA3, MAP7, KANK1, SCD5, CXCL14, GPX3, APOD, AZGP1, CXCL12, CCL19, CLC, PLK1, ACADVL, PLIN2, RRAGD, NCOA3, TIMP1, MBOAT7, HSPB1, TNNT1, ANXA3, TNNC1, CD36, TACSTD2,
KRT7, SFRP1, CST3, HSPB8, ACSL1, EIF5A, RPS4Y1, CHI3L1, PLK2, KAZN, KRT14, ACTC1, MGLL, NPY1R, PERP, NEAT1, MYBPC1, AQP3, MSL1, IGFBP4, NDRG2, SELL, UGT2B28, H1-0, PDLIM5,
SLC26A2, RUFY3, IMPA2, AREG, ACTA1, LIPG, CA2, PLXND1, AGTR1, KLHL41, ZBTB20, COL4A3, NUDT9, OLFM4, PRKCSH, RAPSN, DHCR7, TIMM17B, KRT23, NNMT, HLA-DQA1, TNIK, DKK1, KLF2, CRYAB,
TCTA, GRB14, PILRB, GNAS, ABCA8, SERPINA1, GATM, SPINK2, AKAP7, SOX9, TRIM29, TECR, FABP4, QPCT, C3, KLF5, S100A12, FABP7, OPHN1, PITX3, LYPD3, PADI2, GRIA2, MB, FGF13,
MYOT, MMP7, KRT8, ATP5F1D, CPA3, CLU, TBC1D4, CTSD, BMP4, COCH, UCP2, EEF1A2, EPCAM, RNASE1, SLN, ERBB2, HERPUD1, SERPINB5, NRCAM, HTATIP2, RND3, PHACTR2, CALML5, ELAPOR1, TTN,
TPD52L1, S100P, S100A10, WDR13, COQ8A, TCN1, SPINT2, CYB5R2, GNA11, TNC, PLPP1, PRRC2A, DES, CDS1, TSC22D2, FGFR3, TGFB1, SLIT2, TARP, LY75, AP1M2, TPSAB1, HLA-DOB, FADS1, DGKZ,
RIN2, IGF1, TNFAIP2, ITPR3, EMP3, EEIG1, HMGCS1, ATP5MF, JUND, EREG, GAREM1, BRD4, CHI3L2, TRIM44, CYBA, SCD, SLC5A6, PEBP1, DEPTOR, RASA4, NAA15, TNNI2, TNNT3, SMARCC2, SKIC2,
CHMP2A, GPRC5B, TNNI1, CPVL, WEE1, AACS, CPB1, UPF3A, DHCR24, FARP1, GABRP, PBX1, ALDH1A1, ZNF580, MYL1, SEC14L1, HMGCS2, UBE2S, DSP, MFGE8, CXCL9, FNDC3B, TAF15, BIN1, MYL2,
ZNF512B, BMP7, FASN, CRISP3, PTK2B, FIS1, CHPT1, DSG1, CRABP1, ELF5, ZSCAN18, MGST2, C1R, NDUFA3, HDAC6, FGF9, ABCA2, INPPL1, ATXN7, TGFB3, MYL11, LXN, C1S, LONP1, ENO3,
SPARCL1, AFG3L2, DNMT1, STAB1, WDTC1, CKM, TEX10, NDUFC1, DAPK1, ARHGAP29, MGP, ACTN1, MYOM1, NHERF1, ACTN4, PRR7, TLE4, SELENOP, PLPP2, CLASRP, USP13, CEP350, SLC22A17, CES3, DYNLL1

Decreased expression (248):
COG7, RGCC, ISG15, SSBP2, ADO, XPO7, EIF5, BPHL, MUC4, CHAC1, IFI27, PLAU, IFI44L, CCL20, IFI16, MX1, BCHE, BPIFA1, SCG5, ASS1, NVL, RAMP1, IFI6, IL10RB, IFIT1,
IFI44, EGR2, SULF1, PTK2, IRF7, CLEC2B, PDCD10, STON1, MMP10, CEMIP, S100A2, SERPINB6, OAS2, INHBA, SERPINF1, USP18, CD55, CCN2, POPDC3, CES1, COG5, DIPK1A, STEAP1, CHKB, UBE2L6,
MED6, TAB2, MYRF, TKTL1, PLCB1, METRN, CD9, TFPI2, SAR1B, BPGM, GTF2B, TNFSF10, NAT1, IFITM1, COL4A6, IL13RA2, IRF9, BCAT1, CALB1, FCGR2B, ATXN1, TXNDC9, DCAF16, MMP13, RPL23AP7,
CIAO3, LTBP2, FERRY3, CASP1, PITPNC1, FEZ1, LOXL1, MECOM, SRPX2, DNTT, RMND1, IFIH1, EIF4A3, LIPT1, RSL1D1, TMPRSS4, EIF3I, CXCL8, TUSC3, UBB, SEMA3A, NREP, TPST2, PADI3, TFDP2,
FBXO11, LGALS13, TOX, BID, MINDY3, THBS1, PDE6D, ADORA2B, COL4A5, ZFYVE21, RNF125, XIC, KYNU, BCL10, TRAM1, RPS5, SNAP25, TSPAN1, DMXL1, REEP5, DAZAP2, SETMAR, SSPN, LY96, SAMD9,
ATG5, PRSS12, HDAC1, DDX60, ADAMTS2, CTH, ZNF394, PTGER4, MXI1, PLS3, CSTA, YEATS4, CD1B, SH3GLB1, SFRP4, DPYSL3, XCL1, PMAIP1, AP2B1, DNAJA1, SELE, AP3S1, H2AC6, ISG20, THBS2,
ZCCHC10, NFYA, DFFA, ZNF277, ADA, SP100, FBXO28, SDHAF3, EDN1, STXBP3, VPS72, PLIN3, ADPRM, DCTN4, EHD4, PELI2, PTHLH, EMC2, LPAR6, CAV2, SERINC5, INTS12, SGMS1, MTERF3, PMM2,
KLF10, LTBP1, GULP1, CRYBG3, SP140L, CASP10, CDYL, COL21A1, ADH5, RAB6A, SCNN1A, IFNG, PSMA5, TPM4, NR4A3, NR0B1, SSB, MNAT1, USP15, SFTPB, ZNF426, CLEC2D, DUSP2, EVI2A, F2R,
WNT5A, CLN5, SOCS5, PEX2, PSMA6, CARHSP1, BTG2, IGFBP2, RAB33A, RAB23, RTP4, DIP2C, DAP, CTTN, DYNLT1, JPT2, SIRT5, LSM1, MXRA7, ZNF239, KMO, ATP11B, HDAC9, NIP7, SCGB1A1,
PSMD10, MRPL48, KCNN2, TRIM22, MAB21L1, PGK1, CAPRIN1, YPEL5, JMJD1C, TIGAR, HOXB6, AKIRIN1, PAK1IP1, FUT8, LMCD1, PTGES3, COL11A1, CALD1, CCDC6, RNF139, ZNF410, GPC4, NDP
